LJP007 PC3 24H-everolimus-0.04
Homo sapiens, Enrichr library LINCS L1000 Chem Pert

Set type: genes differentially expressed after treatment with a drug or compound
Resource: https://clue.io/

Up-regulated or higher (85):
- OLFM4 (olfactomedin 4)
- CCN1 (cellular communication network factor 1)
- ADGRG6 (adhesion G protein-coupled receptor G6)
- DYNLT3 (dynein light chain Tctex-type 3)
- CCNG2 (cyclin G2)
- RNF128 (ring finger protein 128)
- EFNB2 (ephrin B2)
- IGF1R (insulin like growth factor 1 receptor)
- CFD (complement factor D)
- GSN (gelsolin)
- ATP9A (ATPase phospholipid transporting 9A)
- ITGB5 (integrin subunit beta 5)
- MYLK (myosin light chain kinase)
- AKAP12 (A-kinase anchoring protein 12)
- CITED2 (Cbp/p300 interacting transactivator with ED-rich tail 2)
- CPA3 (carboxypeptidase A3)
- CA1 (carbonic anhydrase 1)
- MAOB (monoamine oxidase B)
- SHROOM2 (shroom family member 2)
- PDGFC (platelet derived growth factor C)
- DUSP6 (dual specificity phosphatase 6)
- MAFF (MAF bZIP transcription factor F)
- IGFBP7 (insulin like growth factor binding protein 7)
- SPARC (secreted protein acidic and cysteine rich)
- GET1 (guided entry of tail-anchored proteins factor 1)
- MAN1C1 (mannosidase alpha class 1C member 1)
- HBB (hemoglobin subunit beta)
- DAB2 (DAB adaptor protein 2)
- TLK2 (tousled like kinase 2)
- KRT19 (keratin 19)
- DIPK1A (divergent protein kinase domain 1A)
- TRIOBP (TRIO and F-actin binding protein)
- TMEM230 (transmembrane protein 230)
- INSR (insulin receptor)
- TNS3 (tensin 3)
- TMX4 (thioredoxin related transmembrane protein 4)
- BEX1 (brain expressed X-linked 1)
- UGCG (UDP-glucose ceramide glucosyltransferase)
- TARBP1 (tRNA guanosine 2 -O-methyltransferase TARBP1)
- GPRC5A (G protein-coupled receptor class C group 5 member A)
- MARCKS (myristoylated alanine rich protein kinase C substrate)
- FBLN1 (fibulin 1)
- LXN (latexin)
- JAG1 (jagged canonical Notch ligand 1)
- VNN1 (vanin 1)
- ACTG2 (actin gamma 2, smooth muscle)
- FUCA1 (alpha-L-fucosidase 1)
- SERINC3 (serine incorporator 3)
- LGR4 (leucine rich repeat containing G protein-coupled receptor 4)
- SFRP1 (secreted frizzled related protein 1)
- NET1 (neuroepithelial cell transforming 1)
- STC1 (stanniocalcin 1)
- TNFRSF21 (TNF receptor superfamily member 21)
- CD55 (CD55 molecule (Cromer blood group))
- LGALS3 (galectin 3)
- FCGBP (Fc gamma binding protein)
- BHLHE41 (basic helix-loop-helix family member e41)
- CREBL2 (cAMP responsive element binding protein like 2)
- SFRP4 (secreted frizzled related protein 4)
- IRS2 (insulin receptor substrate 2)
- PRSS23 (serine protease 23)
- GRN (granulin precursor)
- TENT5A (terminal nucleotidyltransferase 5A)
- PLK2 (polo like kinase 2)
- CCN2 (cellular communication network factor 2)
- TM4SF1 (transmembrane 4 L six family member 1)
- CEACAM6 (CEA cell adhesion molecule 6)
- KDM5B (lysine demethylase 5B)
- CXCR4 (C-X-C motif chemokine receptor 4)
- HBD (hemoglobin subunit delta)
- RARRES1 (retinoic acid receptor responder 1)
- ETV5 (ETS variant transcription factor 5)
- LEPR (leptin receptor)
- CAMK2N1 (calcium/calmodulin dependent protein kinase II inhibitor 1)
- SPINK4 (serine peptidase inhibitor Kazal type 4)
- AHNAK (AHNAK nucleoprotein)
- EMP1 (epithelial membrane protein 1)
- TMT1A (thiol methyltransferase 1A)
- FARP1 (FERM, ARH/RhoGEF and pleckstrin domain protein 1)
- PAN2 (poly(A) specific ribonuclease subunit PAN2)
- IGF2BP2 (insulin like growth factor 2 mRNA binding protein 2)
- TBX3 (T-box transcription factor 3)
- TGFBR3 (transforming growth factor beta receptor 3)
- XYLT1 (xylosyltransferase 1)
- PDCD4 (programmed cell death 4)

Down-regulated or lower (42):
RRAGD SCD GAL GPI GBP1 FABP5 SLCO4A1 AK4 GCH1 S100A2 SLC7A5 CASP7 KRT5 POLE2 EPHA3 EIF5 RPL39L STXBP2 HSPA8 EEF1A2 HSPH1 G0S2 STAT3 LTF MCM4
SLC5A6 IFRD2 BNIP3 SFN ENO1 MAPKAPK3 PODXL PAICS TRAPPC3 GINS2 GLS PTP4A3 SCGB2A1 RUNX1 TAGLN2 GUCY1A1 PSMA4
